BRD-K28013436
Homo sapiens, Harmonizome dataset LINCS L1000 CMAP Chemical Perturbation Consensus Signatures

Set type: small molecule perturbation
Association: gene-small molecule associations by differential expression of gene following small molecule perturbation
Measurement: gene expression by L1000 assay

Increased expression (8):
- TLR4 (toll like receptor 4)
- NUP85 (nucleoporin 85)
- CCL24 (C-C motif chemokine ligand 24)
- LSM5 (LSM5 homolog, U6 small nuclear RNA and mRNA degradation associated)
- PCCA (propionyl-CoA carboxylase subunit alpha)
- GGA3 (golgi associated, gamma adaptin ear containing, ARF binding protein 3)
- ZFHX3 (zinc finger homeobox 3)
- PID1 (phosphotyrosine interaction domain containing 1)

Decreased expression (8):
DNAJA3, MRPS16, CASP10, SDF4, TMEM140, TYMS, CDIP1, IL12B
